SRPK3
Homo sapiens, CM4AI KOLF21J CRISPRi Gene Perturbation Atlas, Harmonizome

Up-regulated genes (251):
ABCC2, ABCC3, ABO, ACAN, ACRBP, ADAR, ADGB, ADH1B, ADRB2, AIRE, AKAIN1, AKR1B15, AKR7L, ANGPTL8, AOC1, ARGFX, ARL13A, ASB15, ASCC1, AVP, AVPR2, AWAT1, BANF2, BATF2, BET1,
BLCAP, BRIX1, BTLA, C11orf86, C11orf96, C1orf210, C1QL2, C2CD4C, C9orf152, CALCB, CATSPERH, CCL27, CCN5, CCR10, CCR3, CD44, CDH22, CERK, CHRM1, CHRM4, CHRND, CIST1, CITED1, CPB1, CPNE6,
CRB3, CRISPLD2, CSF1R, DBX2, DDX53, DEFB134, DHX36, DNAJC16, DOK7, DSC1, DSG3, DUOXA1, DYNAP, EID3, EIF1, EPHX4, ERAP2, ERVV-2, ESAM, FABP12, FAM153A, FAM240A, FAM24B, FAM86B2, FBXL22,
FNDC11, FOLR1, FOXE3, FUT5, GABRG1, GALNT15, GALNTL5, GCGR, GIPR, GJA9, GLIPR1, GLRB, GOLGA6B, GPRC5D, GUCY2D, H2AC1, HAL, HAUS2, HDAC5, HES3, HLA-DOB, HLA-DPA1, HNF1A, HUS1B, IL11,
IL12A, IL13, IL16, IL17D, IL18R1, IL2RA, ILDR2, ISM2, ITGAL, IZUMO3, KCNA1, KHDC3L, KIF2A, KIRREL2, KLK7, KLLN, KNG1, KRT72, KRT86, LGALS7B, LHX8, LIMD2, LMOD3, LMTK2, LOC128125816,
LRRC36, LRRD1, LRRTM2, LY6G6D, LY6L, LZTR1, MAB21L2, MAGIX, MAP3K19, MARCHF10, MAT1A, MGA, MICALL2, MMP12, MOG, MT1M, MTOR, MTX2, MYCT1, NCAM2, NEIL1, NEUROD1, NEUROD2, NMUR1, NPAS4,
NR0B1, NUDT18, OR2A1, OR2I1, ORM1, OTOGL, OVCH1, OXT, P2RX2, P2RY2, PADI4, PAG1, PALMD, PAX7, PDE1B, PDE6C, PDYN, PIWIL1, PLA2G2C, PLAAT4, PLG, PMPCB, PNMA6E, POLD4, POMC,
POTEJ, PRG3, PRICKLE4, PRM1, PSIP1, PTP4A1, PXT1, RBM24, RGPD3, RHOXF2, RNF222, RPL23A, RSPH10B2, RSPRY1, RUNDC3B, S100A1, SAMD14, SAMD5, SCPPPQ1, SDC2, SERINC4, SIDT1, SLC14A1, SLC17A8, SLC23A3,
SLC30A1, SLC35G5, SMIM31, SMOC1, SNAI3, SOSTDC1, SPDYE5, SPMIP7, SPRR2F, SSTR1, ST3GAL1, STEAP4, STKLD1, TAF9, TAS2R30, TAS2R39, TBXT, TCAF2, TECTA, TEKT1, TENT5C, TFEB, TMEM191B, TNFSF15, TRAM2,
TSGA10IP, TSPAN15, TSPAN16, TSPAN8, TTLL9, TTYH3, TUBA3D, TUBA3E, UBE2U, UBQLNL, UCP1, UPB1, UPK2, WDR83, WFDC13, WIPF3, WNT9A, XCL1, ZAR1L, ZFP90, ZNF324, ZNF394, ZNF524, ZNF534, ZNF597,
ZNF703
